Organism: Homo sapiens
Source: Enrichr library LINCS L1000 Chem Pert
Set type: genes differentially expressed after treatment with a drug or compound
Resource: https://clue.io/

Up-regulated or higher (18):
- ABCD3 (ATP binding cassette subfamily D member 3)
- AMZ2 (archaelysin family metallopeptidase 2)
- ATP6V0C (ATPase H+ transporting V0 subunit c)
- AURKA (aurora kinase A)
- CDX1 (caudal type homeobox 1)
- DSG2 (desmoglein 2)
- EPHX2 (epoxide hydrolase 2)
- ESR1 (estrogen receptor 1)
- GHITM (growth hormone inducible transmembrane protein)
- HEMK1 (HemK methyltransferase 1, mitochondrial release factors N(5)-glutamine)
- IFNA2 (interferon alpha 2)
- LILRB3 (leukocyte immunoglobulin like receptor B3)
- MVB12B (multivesicular body subunit 12B)
- NOTCH1 (notch receptor 1)
- NRP2 (neuropilin 2)
- PHKB (phosphorylase kinase regulatory subunit beta)
- SMYD3 (SET and MYND domain containing 3)
- TNK2 (tyrosine kinase non receptor 2)

Down-regulated or lower (24):
ENPP1 CA14 EFR3B DCPS C2orf68 BMP10 TSSK2 ARIH1 EZH2 CLDN15 APOL3 GABBR1 DRD1 APOL5 CCDC33 AAGAB ERC2-IT1 PPIC APMAP C2orf72 ERG28 CACTIN CALM1 CDC14B

Set: CPC001 PC3 6H-sdz 21009-10.0
